Organism: Homo sapiens
Source: ChEA3 benchmark signatures
Content: genes that go down after a single transcription factor is knocked out, knocked down or overexpressed (GEO study)

Genes (324):
GJA10, FKBP4, NOC3L, KCNK15, LARP1, CAP2, PDZK1, ZNRF1, DDX21, SNAI2, CDH26, CDCA7L, THBS1, XK, BDKRB2, CUTC, SNHG15, IPO5, SHC4, DDIAS, ULK1, GALNT4, RASGRP1, SLC24A3, RET,
ITGA2, TDG, ZNF488, MYOF, FOS, EPB41L4A-AS1, PMAIP1, LAMB3, GEMIN5, ZIC2, COL5A2, GREB1, POC1B, PKIB, SGK1, SCUBE2, RAB30, LOXL1-AS1, PPAN, SLC7A5, SFXN2, NOLC1, JAK2, TGM2, CALCR,
AREG, PNP, GAB2, SLC9B2, AKAP1, FAM27C, UGT1A8, NPY5R, SRM, BMPER, IL17RB, RAI14, MYB, AKR1C3, TFPI2, SLC7A11, CA2, ESR1, SIGLEC15, LYAR, OXTR, STEAP3, RRP9, ZNF516, ATRNL1,
PFKFB3, TAF1D, BOP1, NT5E, MBOAT1, UTP25, POGLUT1, NOM1, PUS1, RRP15, KMT2A, OPN3, NIP7, LINC01213, LUM, ABAT, SGK3, TXNDC5, WDR4, MYC, HSPB8, LOXL1, SNHG12, TMEM183A, CEMIP2,
LINC01116, SNORD104, LRIG3, RAMP3, MREG, CTPS1, KCNK5, RLN1, SNHG8, ZNF703, INAFM2, CAV1, CDCA7, SMKR1, FABP5, TMPRSS3, TTLL12, SERPINA5, INPP4B, EIF5B, RCL1, GNL3, RERG, KDM7A-DT, RIOK1,
ZNF239, NXNL2, TNIK, IPO4, FAS, LINC00992, ADCY1, TPD52L1, AMD1, IL17D, SLK, ENDOU, LONRF2, NPY1R, KCNK6, LINC01016, RBM24, WIPF1, ZFP69B, PDCD11, RPF2, HEG1, JAG1, CA12, PSG2,
SNHG5, DPH2, DSCAM, CUEDC1, FHL2, PRSS23, CAPN8, MPPED2, PIGW, SYTL5, ERLIN1, CCND1, PRRG1, NOP56, TRMT1, KLK11, SLC16A9, CBFA2T3, SLC35F2, TSKU, SLC6A14, NBPF4, AKR1C1, ELOVL2, NBPF1,
SLC26A2, CRISP3, FAM216A, ARHGEF26, HNRNPU, PPRC1, NFE2L2, ASCL1, C1QTNF6, SPOCK1, ZNF674-AS1, POLR1C, NRIP1, CISH, WRN, GLA, ENTREP1, PDGFRL, PGR, TMEM170B, CYP24A1, CFAP44, NBPF20, LIAS, SLC38A2,
GEMIN4, CPLX1, GPR87, SUCO, SNHG17, FSIP1, ELP3, BYSL, SLC22A4, TMCO6, RAPGEFL1, SLC20A1, DPY19L2P2, CXCL12, METTL1, IFI27, GASK1B, RLN2, TAF4B, FRK, RGS22, DESI1, DHRS2, THBD, TPBG,
ADGRE5, RRS1, AMOTL1, SLC25A44, RHOBTB1, YRDC, IGFBP4, GPAT3, HOXD8, SNHG1, ARMCX2, DKC1, NR2C2AP, SLC14A1, CD44, DCDC2, SPATA18, SNHG3, FJX1, SLC25A24, UNG, RAB31, PSTPIP2, ACTRT3, RABEPK,
WDR3, TIPARP, SLC25A19, LYPD6, PABPC4L, AGR3, CCDC86, FOSL1, UGT2B15, ALKBH2, FUT4, CCN5, RPP40, MTCH2, SLC16A1, RNF150, MOCOS, NDUFAF4, HPDL, FOXC1, STC2, RPIA, NBPF8, SACS, TMEM164,
CMSS1, DNAJC12, L3HYPDH, NAT10, SULF1, KLK6, KAT6B, AMPD2, FLNB, EGR3, POLR1G, RPL22L1, CSPG5, RUBCNL, AADAT, TMEM183BP, BRINP2, SYBU, FLVCR1, PUS7, AEN, ACTR3B, MYBBP1A, URB2, NECAB1,
GFRA1, PNPT1, USP3-AS1, COL21A1, PPM1K, NXT1, TMEM120B, CELSR2, SIAH2, MALRD1, SINHCAF, AGPAT5, ABCE1, ABCA12, ZNF485, NEIL2, PSG9, RAB28, FXYD4, NRCAM, HEY2, INHBA, COL12A1, HS3ST3A1

Experiment: ESR1 KD HUMAN GSE37820 CREEDSID GENE 2326 DOWN
